Gene list: LJP007 HCC515 24H-sutent-10
Species: Homo sapiens
Database: Enrichr library LINCS L1000 Chem Pert
Set type: genes differentially expressed after treatment with a drug or compound
Resource: https://clue.io/

Up-regulated or higher (96):
ABHD4, ACLY, ADCY9, ADO, AGR2, APLP2, APOLD1, ASMTL, ATF4, ATP10A, BEX1, CCDC92, CCNG2, CD99, CDC42EP3, CDIPT, CEACAM6, CITED2, CPD, CTSA, DIAPH2, DUSP10, FADS1, FAM117A, FHL1,
FOXO4, GABARAPL2, GALNT14, GPATCH8, GPX3, GREM1, H1-0, H2AC6, H2BC12, H2BC12L, H2BC5, HBP1, HMGCR, HMGCS1, HNRNPH2, HSPB8, IDS, IFITM1, IFITM2, IL6ST, INPP5A, INSIG1, ISCU, KCNJ15, LAMB2,
LAMP2, LCN2, LDLR, MAP1LC3B, MAPKAPK3, MSMO1, NEAT1, NEU1, NSDHL, NUPR1, ORAI3, P4HTM, PDZK1IP1, PLCB1, PLCB4, PLXNB2, PPP1R3C, PRKAR1A, PTPN13, RAB13, RAP1GAP, RASA1, RGCC, RNF11, SC5D,
SFTPA2, SFTPB, SFTPC, SFTPD, SLC1A1, SLC34A2, SLC7A11, SQLE, SYBU, TCTN1, TIPARP, TMEM97, TPP1, TSC22D3, TXNIP, WASF1, WASHC4, WDTC1, YPEL5, ZBTB18, ZSCAN18

Down-regulated or lower (144):
- COL6A1 (collagen type VI alpha 1 chain)
- CDK4 (cyclin dependent kinase 4)
- AEBP1 (AE binding protein 1)
- MELK (maternal embryonic leucine zipper kinase)
- FEN1 (flap structure-specific endonuclease 1)
- RFC2 (replication factor C subunit 2)
- IGL (immunoglobulin lambda locus)
- ATAD2 (ATPase family AAA domain containing 2)
- DSP (desmoplakin)
- SPRY2 (sprouty RTK signaling antagonist 2)
- CXCL14 (C-X-C motif chemokine ligand 14)
- SRM (spermidine synthase)
- EFEMP1 (EGF-like fibulin extracellular matrix protein 1)
- NCAPG2 (non-SMC condensin II complex subunit G2)
- PCNA (proliferating cell nuclear antigen)
- CXCL9 (C-X-C motif chemokine ligand 9)
- NOLC1 (nucleolar and coiled-body phosphoprotein 1)
- SMAD1 (SMAD family member 1)
- MCM10 (minichromosome maintenance 10 replication initiation factor)
- ARL4C (ARF like GTPase 4C)
- CA2 (carbonic anhydrase 2)
- PLAUR (plasminogen activator, urokinase receptor)
- CCL2 (C-C motif chemokine ligand 2)
- ZIC1 (Zic family zinc finger 1)
- PDGFRA (platelet derived growth factor receptor alpha)
- TUBB2A (tubulin beta 2A class IIa)
- HPRT1 (hypoxanthine phosphoribosyltransferase 1)
- PAICS (phosphoribosylaminoimidazole carboxylase and phosphoribosylaminoimidazolesuccinocarboxamide synthase)
- FANCI (FA complementation group I)
- HACD3 (3-hydroxyacyl-CoA dehydratase 3)
- TRIP13 (thyroid hormone receptor interactor 13)
- TSPAN8 (tetraspanin 8)
- CDC42 (cell division cycle 42)
- TYMS (thymidylate synthetase)
- SMC4 (structural maintenance of chromosomes 4)
- RRM2 (ribonucleotide reductase regulatory subunit M2)
- H2AX (H2A.X variant histone)
- RGS2 (regulator of G protein signaling 2)
- HOXB7 (homeobox B7)
- S100A6 (S100 calcium binding protein A6)
- CACYBP (calcyclin binding protein)
- RANBP1 (RAN binding protein 1)
- CXCL8 (C-X-C motif chemokine ligand 8)
- ITM2A (integral membrane protein 2A)
- CD36 (CD36 molecule (CD36 blood group))
- HNRNPAB (heterogeneous nuclear ribonucleoprotein A/B)
- TFRC (transferrin receptor)
- ZWINT (ZW10 interacting kinetochore protein)
- BPHL (biphenyl hydrolase like)
- TRBC1 (T cell receptor beta constant 1)
- MCM6 (minichromosome maintenance complex component 6)
- DHFR (dihydrofolate reductase)
- RFC4 (replication factor C subunit 4)
- GINS2 (GINS complex subunit 2)
- ATP1B3 (ATPase Na+/K+ transporting subunit beta 3)
- HELLS (helicase, lymphoid specific)
- GINS1 (GINS complex subunit 1)
- CENPU (centromere protein U)
- ANP32E (acidic nuclear phosphoprotein 32 family member E)
- SERPINB5 (serpin family B member 5)
- IGLL3P (immunoglobulin lambda like polypeptide 3, pseudogene)
- NAV3 (neuron navigator 3)
- CDC45 (cell division cycle 45)
- SFRP1 (secreted frizzled related protein 1)
- PTGDS (prostaglandin D2 synthase)
- AKAP12 (A-kinase anchoring protein 12)
- TMEM109 (transmembrane protein 109)
- PLBD1 (phospholipase B domain containing 1)
- ITGB4 (integrin subunit beta 4)
- HSPD1 (heat shock protein family D (Hsp60) member 1)
- DSCC1 (DNA replication and sister chromatid cohesion 1)
- PBK (PDZ binding kinase)
- PACSIN3 (protein kinase C and casein kinase substrate in neurons 3)
- S100B (S100 calcium binding protein B)
- NDRG2 (NDRG family member 2)
- DDX21 (DExD-box helicase 21)
- POLE2 (DNA polymerase epsilon 2, accessory subunit)
- NET1 (neuroepithelial cell transforming 1)
- GPM6B (glycoprotein M6B)
- CYCS (cytochrome c, somatic)
- SRI (sorcin)
- PRKDC (protein kinase, DNA-activated, catalytic subunit)
- MAD2L1 (mitotic arrest deficient 2 like 1)
- CRABP1 (cellular retinoic acid binding protein 1)
- IGHM (immunoglobulin heavy constant mu)
- JCHAIN (joining chain of multimeric IgA and IgM)
- ITGA6 (integrin subunit alpha 6)
- EZH2 (enhancer of zeste 2 polycomb repressive complex 2 subunit)
- COL6A2 (collagen type VI alpha 2 chain)
- TUBB4B (tubulin beta 4B class IVb)
- MCM4 (minichromosome maintenance complex component 4)
- JAG1 (jagged canonical Notch ligand 1)
- TPD52L1 (TPD52 like 1)
- ATP5MC3 (ATP synthase membrane subunit c locus 3)
- FGFR3 (fibroblast growth factor receptor 3)
- NR2F1 (nuclear receptor subfamily 2 group F member 1)
- MDK (midkine)
- LAPTM4B (lysosomal protein transmembrane 4 beta)
- IGFBP3 (insulin like growth factor binding protein 3)
- PTX3 (pentraxin 3)
- PUS7 (pseudouridine synthase 7)
- TMEM223 (transmembrane protein 223)
- ID1 (inhibitor of DNA binding 1)
- COL9A3 (collagen type IX alpha 3 chain)
- GUSBP11 (GUSB pseudogene 11)
- MCM5 (minichromosome maintenance complex component 5)
- PAK1IP1 (PAK1 interacting protein 1)
- AUTS2 (activator of transcription and developmental regulator AUTS2)
- CCNA2 (cyclin A2)
- CCDC86 (coiled-coil domain containing 86)
- CTSK (cathepsin K)
- PDLIM1 (PDZ and LIM domain 1)
- DTL (denticleless E3 ubiquitin protein ligase adapter)
- MCM7 (minichromosome maintenance complex component 7)
- NFIB (nuclear factor I B)
- PCLAF (PCNA clamp associated factor)
- SRPX (sushi repeat containing protein X-linked)
- LGALS3BP (galectin 3 binding protein)
- TFF1 (trefoil factor 1)
- HAT1 (histone acetyltransferase 1)
- MMP12 (matrix metallopeptidase 12)
- CDK1 (cyclin dependent kinase 1)
- EPHB2 (EPH receptor B2)
- BIRC5 (baculoviral IAP repeat containing 5)
- PCSK1 (proprotein convertase subtilisin/kexin type 1)
- SEMA3C (semaphorin 3C)
- PRKAR2B (protein kinase cAMP-dependent type II regulatory subunit beta)
- DCN (decorin)
- CDC6 (cell division cycle 6)
- HMGB2 (high mobility group box 2)
- SLC75A1 (solute carrier family 75 member 1)
- PLA2G2A (phospholipase A2 group IIA)
- GYPC (glycophorin C (Gerbich blood group))
- FOSL1 (FOS like 1, AP-1 transcription factor subunit)
- DNAJC9 (DnaJ heat shock protein family (Hsp40) member C9)
- FABP5 (fatty acid binding protein 5)
- MARCKS (myristoylated alanine rich protein kinase C substrate)
- NOP56 (NOP56 ribonucleoprotein)
- SDF2L1 (stromal cell derived factor 2 like 1)
- HSPA2 (heat shock protein family A (Hsp70) member 2)
- ACAA2 (acetyl-CoA acyltransferase 2)
- MCM3 (minichromosome maintenance complex component 3)
- IGKC (immunoglobulin kappa constant)
- CHIC2 (cysteine rich hydrophobic domain 2)
